# AE-91-BF25_1uM

Organism: Homo sapiens
Source: Harmonizome dataset NIBR DRUG-seq U2OS MoA Box Gene Expression Profiles
Set type: drug perturbation
Association: gene-drug perturbation associations by differential expression of gene following drug perturbation
Measurement: gene expression by RNA-seq

Dose=1uM, Imetit, HRH3 agonist targeting HRH3 (Novartis, 3692)

Increased expression (1):
PPDPF

Link: https://pubchem.ncbi.nlm.nih.gov/compound/3692
